Genes Up-Regulated In Loxapine Treated STHdhQ111 Vs Control GSE129143
Homo sapiens, Enrichr library HDSigDB Human 2021

Study: GSE129143
Set type: gene signatures collected for Huntington's disease research
Resource: https://www.hdinhd.org/

Genes (1029):
AACS, AARS1, ABCB1, ABCG2, ABHD1, ACAN, ACAT2, ACER3, ACKR3, ACLY, ACOT1, ACOT2, ACSBG1, ACSL3, ACSL4, ACSS2, ACTL6A, ACTN1, ADAMTS14, ADM, ADPGK, ADRM1, AGPAT5, AHSA2P, AIG1,
AIMP2, AK4, AK4P3, ALDH18A1, ALDH1L2, ALG1, ALG1L2, ALG5, ALG6, ALG8, ALYREF, AMACR, ANKRD1, ANKRD12, ANKRD34A, ANKRD9, ANP32B, ANXA3, AOPEP, AP3M1, APEX1, APOBEC1, APOL6, AQP5, AREG,
ARFGAP1, ARFIP2, ARHGAP22, ARHGAP45, ARID5A, ARL1, ARL14EP, ARL4C, ARMCX3, ARSA, ASAH1, ASB6, ASNS, ATF3, ATF4, ATF5, ATF6, ATG9A, ATG9B, ATP13A1, ATP1B3, ATP2B1, ATP6AP2, ATP6V0A1, ATP6V0B,
ATP6V1C1, ATP6V1D, ATP6V1F, ATP6V1H, ATXN10, AVPI1, AZIN1, B4GALT5, B4GALT7, BASP1, BAZ1A, BCAT1, BCL10, BCL6B, BDH1, BDNF, BET1L, BHLHE40, BIRC3, BLOC1S4, BNC1, BPGM, BRIX1, BTBD10, BTBD19,
BTG2, BTG3, BUD31, C1GALT1C1, C1QBP, C1QTNF3, C3, CALCRL, CALR, CALU, CANX, CARS1, CASP4, CASP5, CAVIN4, CBARP, CCAR1, CCDC127, CCDC47, CCDC59, CCDC80, CCDC86, CCL15, CCL2, CCL23,
CCL7, CCN1, CCN2, CCND2, CCNH, CD300LB, CD44, CD80, CD9, CDC34, CDC45, CDC7, CDK11A, CDK11B, CDK8, CDR2, CDS1, CDSN, CEBPB, CEBPD, CEBPG, CELF4, CEP43, CEP57, CERS4,
CERS6, CFAP43, CGN, CGNL1, CGREF1, CHAC1, CHCHD4, CHKA, CHPF, CHPF2, CHRNB1, CIART, CISD3, CITED2, CKAP4, CKB, CLCF1, CLCN6, CLCN7, CLP1, CMAS, CMTM3, COL4A2, COL5A3, COL8A1,
COPS7A, COQ10B, COQ2, COX11, COX18, CP, CR1, CR1L, CRELD2, CRY1, CSF1, CSRNP1, CSTB, CTDP1, CTNS, CTSA, CTSD, CTSL, CTSV, CTSZ, CTU2, CX3CL1, CXADR, CXCL1, CXCL16,
CXCL2, CXCL3, CYB5R1, CYP20A1, CYP2J2, CYP51A1, CYSTM1, CYTH4, DAD1, DCTD, DCUN1D5, DDIT3, DDIT4, DDX18, DDX27, DDX39A, DGKE, DGKH, DHCR24, DHCR7, DHFR, DHFR2, DHRS3, DIMT1, DLG1,
DNAAF3, DNAH14, DNAJB11, DNAJB5, DNAJB9, DNAJC2, DNAJC25, DNAJC25-GNG10, DNASE2, DPH2, DPH5, DPM2, DPP7, DTNBP1, DTWD1, DUSP1, DUSP4, DUSP5, DUSP6, DYRK3, DZIP1L, EBNA1BP2, EBP, ECE1, ECHDC1,
EEF1AKMT4, EFNB2, EGR1, EIF1, EIF1AD, EIF1AX, EIF1AY, EIF2S1, EIF2S2, EIF3C, EIF3CL, EIF3D, EIF4A1, EIF4EBP1, EIF5A, EIF5AL1, ELOVL1, ELOVL5, ELOVL6, EMC4, EMC7, ENO2, ENPP5, EPB41L5, EPHA2,
EPS8, EREG, ERG28, ERO1A, ERP44, ERRFI1, ESD, ETV4, ETV5, EVI2A, EXOC3L4, EXOSC8, F11R, F2R, F2RL1, FABP4, FABP5, FABP5P3, FADS3, FAM110C, FAM156A, FAM156B, FAM162A, FAM50A, FANCB,
FAR1, FAR2, FARSA, FASN, FASTKD3, FASTKD4, FBLN2, FBXO33, FDFT1, FDPS, FEZ2, FGF21, FGF7, FGFBP1, FGFR1, FHDC1, FHL2, FIP1L1, FKBP11, FKBP1A, FKBP1C, FLT1, FLT4, FLVCR1, FOSL1,
FOXL1, FRMD4A, FRMD5, FRRS1, FXYD5, GAA, GADD45A, GADD45B, GALE, GALK1, GAR1, GAREM2, GARS1, GASK1B, GCH1, GCNT2, GDF15, GDNF, GET3, GGNBP2, GHITM, GLA, GLDC, GLMP, GMPPB,
GNB4, GNL2, GNL3, GNPDA1, GOLIM4, GOLT1B, GPATCH4, GPC1, GPN2, GPNMB, GPR137B, GPR176, GPR39, GPRC5A, GPT2, GRAMD2A, GREM1, GRPEL2, GSDME, GSTO1, GSTO2, GTF2H1, HAUS7, HAX1, HBEGF,
HBS1L, HECW2, HELQ, HERC3, HERPUD1, HEXA, HIGD1A, HIRIP3, HK2, HLF, HMCN2, HMGA1, HMGA2, HMGCR, HMGCS1, HNRNPA3, HNRNPF, HNRNPH2, HOXB2, HOXB7, HSD17B12, HSD17B7, HSP90B1, HSP90B2P, HSPA14,
HSPA4, HSPA5, HSPA9, HTRA1, HTRA2, HYOU1, IARS1, IER3, IFNAR2, IFNGR1, IFRD1, IFRD2, IGFBP3, IGFBP7, IL18RAP, IL1RN, IL33R, IMPACT, INHBA, INO80E, INSIG1, IRF2BP2, IRX3, ITGA2B, ITGB2,
ITGB7, JADE1, JAGN1, JMJD6, JTB, JUN, JUNB, KANSL2, KCNAB1, KCNAB3, KCNK5, KCNN4, KCNQ1OT1, KDELR2, KDELR3, KDSR, KIAA0040, KLF10, KLF9, KLHDC4, KLHL30, KLK10, KRT18, KRT80, KTN1,
LACTB, LACTB2, LAMB1, LAMC2, LAMP1, LAMTOR3, LARP1B, LBH, LBR, LCLAT1, LDHA, LDLR, LEPROTL1, LGALS1, LGALS3, LHFPL6, LIF, LIPG, LLPH, LMAN1, LMBRD1, LOX, LOXL1, LOXL4, LPCAT1,
LPCAT3, LPIN1, LPIN3, LRP8, LRRC27, LRRC32, LRRC59, LRRFIP1, LSG1, LSS, LTBP1, LTV1, LY96, LYAR, M6PR, MAFF, MAFG, MAFK, MAK16, MALAT1, MAN1A1, MANF, MAP3K8, MAPK12, MAPK6,
MARS1, MAX, MCL1, MCM10, MED10, MED18, MED8, METTL1, METTL6, MFAP5, MFGE8, MFSD1, MFSD11, MGP, MICALL2, MID1IP1, MIF, MINDY3, MIR22HG, MLLT11, MMAB, MPHOSPH6, MPHOSPH8, MRGBP, MRPL20,
MRPL38, MSLN, MSMO1, MSN, MTBP, MTDH, MTHFD1L, MTHFD2, MTUS2, MVD, MVK, MYL12A, MYL12B, MYO1H, NAA16, NAA20, NAGLU, NAPA, NARS1, NCLN, NECTIN1, NECTIN2, NET1, NEU1, NFIL3,
NFKB2, NFKBIA, NFKBIZ, NGDN, NGF, NHP2, NIPAL1, NKRF, NLRC3, NME6, NOC2L, NOCT, NOL10, NOLC1, NOP14, NOP2, NOP56, NR2C2AP, NR2F1, NR2F2, NR4A1, NR4A2, NR4A3, NSDHL, NSMCE2,
NSMCE3, NSUN5, NSUN5P2, NTMT1, NUAK2, NUCB2, NUDCD2, NUDT5, NUDT9, NUP107, NUP210, NUP54, NUPR1, OIT3, OLFM1, ORC1, ORC4, OXNAD1, P4HA1, P4HA2, P4HB, PAK1IP1, PAK3, PAPSS2, PARVB,
PCDHGC4, PCK2, PCYT2, PDCD6, PDCL3, PDIA3, PDIA5, PDIA6, PDLIM7, PDP2, PEA15, PEDS1, PEDS1-UBE2V1, PEX5, PGAM1, PGAM4, PGK1, PGP, PGRMC1, PGRMC2, PHF10, PHGDH, PHLDA1, PI4K2B, PIGM,
PIK3R5, PIM1, PIP4P1, PKD2L2, PKMYT1, PLA2G15, PLA2G4A, PLAUR, PLEKHO2, PLK3, PLOD3, PLPP5, PMAIP1, PMEPA1, PMM2, PMVK, PNN, PNP, PODNL1, POLR1E, POLR3D, POLR3G, POR, PPA1, PPAN,
PPAN-P2RY11, PPARG, PPIB, PPIC, PPID, PPIF, PPP1R15A, PPP1R15B, PRDX6, PRKG2, PRKRIP1, PRL, PRORSD1P, PROSER2, PRPF3, PRSS35, PRXL2A, PSAT1, PSMB2, PSMB3, PSMC2, PSMC4, PSMD11, PSMD12, PSMD3,
PSMD8, PSPH, PTGES3, PTGES3L, PTGS2, PTP4A1, PTP4A3, PTPRE, PTPRF, PTTG1IP, PVR, PYCR1, RAB20, RAB24, RAB6B, RAD9A, RAE1, RAMP3, RANBP9, RARS1, RASL11A, RASSF1, RBM25, RBM34, RBM38,
RBMS1, RBMX2, RCC1, RCE1, RCL1, RCN1, RDH10, RDH11, RECQL4, RELB, RER1, RETREG1, REXO2, REXO4, RGS16, RGS3, RHBDD1, RHBDL2, RHEB, RIN2, RIPK3, RITA1, RLIM, RND1, RNF121,
RNMT, ROCK1, RPN1, RPN2, RPP25, RPS19BP1, RRAGA, RRAGC, RRBP1, RRP9, RUNX1, RUVBL1, RXYLT1, SACK1G, SAFB2, SAMD4A, SAR1B, SARS1, SAT1, SBDS, SBNO2, SBSN, SC5D, SCD, SCO2,
SCYL1, SDAD1, SDC4, SDE2, SDF2L1, SEC11C, SEC13, SEC24A, SEC61A1, SEC61A2, SEC61B, SELENOK, SELENOS, SELP, SEMA7A, SERPINB9, SERPINE1, SESN2, SF1, SFT2D1, SGF29, SGK1, SGMS2, SGSM1, SH2D1B,
SH2D5, SHB, SHMT1, SHMT2, SIAH1, SIAH2, SIGLEC10, SIGLEC11, SIGLEC16, SIGMAR1, SIL1, SIRAL1, SKIL, SLC15A4, SLC16A1, SLC1A5, SLC20A1, SLC20A2, SLC25A1, SLC25A25, SLC25A28, SLC25A37, SLC26A6, SLC29A2, SLC2A1,
SLC2A6, SLC35A1, SLC35A2, SLC35B1, SLC35C1, SLC35E4, SLC38A1, SLC39A10, SLC39A13, SLC39A14, SLC39A6, SLC39A7, SLC3A2, SLC5A6, SLC61A1, SLC66A1, SLC6A8, SLC6A9, SLC75A1, SLC7A1, SLC7A11, SLC7A5, SLC9A2, SLCO2A1, SLCO3A1,
SLCO4A1, SLIT3, SLTM, SMAD1, SMAD2, SMG9, SMN1, SMN2, SMNDC1, SMTN, SMU1, SMURF1, SMYD5, SNHG15, SNRPA1, SNX11, SOAT1, SPAG4, SPDL1, SPNS1, SPP1, SPRED2, SPRY4, SQLE, SRA1,
SRFBP1, SRM, SRP19, SRPRB, SRRD, SRSF11, SRSF6, SSBP1, SSC4D, SSR1, SSR4, SSU72, ST3GAL6, STAMBPL1, STARD4, STK38L, STT3A, STX1A, STX3, STX4, STX6, STYK1, SULF1, SURF4, SWT1,
SYT12, SYVN1, TAF15, TAF1A, TAF1D, TALDO1, TARBP2, TARS1, TBC1D2, TBP, TCN2, TCOF1, TDG, TDP2, TEC, TECR, TFG, TFRC, TGIF1, TGOLN2, THOC2, THOC6, THUMPD3-AS1, TIGAR, TIMCC,
TIMM8A, TIMP1, TLCD1, TM9SF2, TMED5, TMED9, TMEM109, TMEM119, TMEM120B, TMEM129, TMEM144, TMEM154, TMEM161A, TMEM165, TMEM181, TMEM200B, TMEM208, TMEM209, TMEM214, TMEM248, TMEM259, TMEM39A, TMEM41B, TMEM68, TMEM97,
TMF1, TMX2, TNC, TNFAIP2, TNFAIP3, TNFRSF10A, TNFRSF10B, TNFRSF10C, TNFRSF10D, TNFRSF11A, TNFRSF11B, TNFRSF12A, TNFRSF9, TNFSF9, TNK2, TOE1, TOMM40, TOMM5, TOPORS, TOR1A, TPM1, TPRA1, TPST2, TRAF1, TRAIP,
TRAM1, TRIB3, TRIP13, TRMT10A, TSEN15, TSKU, TSLIG3A, TSLIG3B, TSPAN11, TSPAN13, TSPAN9, TSPYL2, TSR1, TTC39B, TVP23B, TVP23C, TVP23C-CDRT4, TWIST2, TXNDC5, TXNL1, U2SURP, UAP1, UBA5, UBAC2, UBE2J2,
UBXN8, UCHL1, UFSP2, UGCG, UGDH, UNC50, USP14, USP36, UTP14A, UTP14C, UTP15, UTP18, UTP23, VASN, VEGFA, VLDLR, VMA12, VMP1, VPS29, WDR36, WDR4, WDR74, WNT10A, WNT11, WNT7A,
WNT7B, WNT9A, WRNIP1, WTIP, XBP1, XKR6, XPOT, YARS1, YARS2, YIPF5, YRDC, YTHDC1, ZBTB17, ZBTB21, ZBTB35, ZC3H8, ZCCHC10, ZCCHC9, ZDHHC12, ZDHHC9, ZFAND2A, ZFP36L1, ZFPL1, ZFYVE27, ZNF367,
ZNF469, ZNF622, ZPR1, ZWINT
